# Supplemental, PMC6115196 (Tablesupplemental)

Organism: Homo sapiens
Source: Enrichr library Table Mining of CRISPR Studies
Set type: hits from tables of published CRISPR screens

Genes (9):
ALG13 EXOC7 LSM2 LSM4 LSM5 LSM8 SAMM50 SPCS3 UBE3D

Study: PMC6115196
